# AD-28-GJ71_0.1uM

Organism: Homo sapiens
Source: Harmonizome dataset NIBR DRUG-seq U2OS MoA Box Gene Expression Profiles
Set type: drug perturbation
Association: gene-drug perturbation associations by differential expression of gene following drug perturbation
Measurement: gene expression by RNA-seq

Dose=0.1uM, 2-(4-(2-Carboxyethyl)phenethylamino)-5'-N-ethylcarboxamidoadenosine, Adenosine A2A Agonists targeting ADORA2A (Novartis, 3086599)

Increased expression (239):
COX8A SERP1 PHPT1 SNRPB TIMM17B NDUFB10 FKBP1A KRT17 RPL18 AKR1D1 RPL18A AP2S1 TGM2 KCNN4 UCK2 RPS15 POLR2E EIF5AL1 CCT7 UBE2C EIF3G NR4A3 SSNA1 HMGA1 MYL6
ROMO1 MOGS RPS27 PPDPF NDUFA3 ACOD1 SDC4 RPL38 DOCK2 LOC112694756 HSD17B10 BOP1 LSM7 ABHD14B SNX8 GNG5 RABAC1 SYNGR1 CCNI CD81 TUFM HYAL2 PPP4C PTOV1 C12orf57
INTS11 RPS19 ELOB LMNA TIMP1 PMM1 FAAP20 RPS5 BCAR1 NTHL1 RPL28 OAZ1 PRPF8 HSPB1 FIS1 SEC61A1 MPG MTLN S100A6 RPL36 MAPKAPK2 PARK7 C19orf33 EIF6 MFSD2B
SNRPA SRMS MRPL40 GALE UBB KEAP1 EDF1 TOMM40 PGP MCRIP1 WDR46 PSMD3 LGALS1 LTBR POLR2L KRT8 TPGS1 GUK1 CLTB GSDMD COX6B1 NTMT1 ARL2 PLPP2 NF2
PRPF19 ZFPL1 SCAND1 CD320 MZT2B TPM2 KRT18 HM13 TBCB CST3 SLC52A2 MYDGF TIMM13 RPUSD3 APRT MICOS13 PSMD8 GADD45GIP1 POLR2F CLPTM1 GET4 METRN CALR VPS28 BLVRB
DNLZ NELFB MFAP2 ALDH1B1 ZNRD2 MDK HGS TWF2 ATOX1 TAGLN P4HB RNF31 LAGE3 CCND3 TMEM208 TSPAN4 SF3B6 RPL37A MVP PIH1D1 SLC25A10 TRMU ARPC4-TTLL3 PDZD2 FKBP2
ZYX HSPA4 EMP3 APEH ATAD3A PELP1 NHP2 PLEC NIBAN2 PRPF31 INAFM1 NDUFA13 PSMC3 SEM1 TMEM222 SELENOO NDUFA9 CCDC85B ADRM1 CIB1 P3H1 NDUFV1 FMC1-LUC7L2 EGFL7 ACAP1
ASPSCR1 GET3 RANGAP1 TRABD MYL9 DNAI1 NDUFB7 RNASEH1 HMG20B EEF1A2 FADS2 FAM50A CDC37 TMEM205 RUVBL1 LSR RPL35A MAPKAPK3 GALK1 DPM3 CHCHD6 RAD9A ASL ARF5 PSMC5
BRMS1L CADM4 CKB RPL35 CDK11A PCOLCE BCL2L12 YIF1B PAQR4 VPS51 C1orf198 IPO4 MRPL30 PEX14 CYBC1 PFDN6 LARGE2 SELENOM VAT1 UNC13D OLFML3 CLU ECH1 FUS PPIB
C19orf81 SERPING1 NDUFA11 COX5B ASAH1 ZNF593 MFGE8 FES APBA3 SH2B2 NDUFV3 NCAPH2 PTCD1 RPL41

Decreased expression (400):
TWF1, SRSF3, SLC25A5, VBP1, ACTL6A, SDHD, LRRC37B, TYMS, TPM1, GBE1, SLC19A1, PGK1, ARL6IP1, CLPTM1L, EIF4G2, TPT1, RHPN2, PRAME, PCLAF, CENPS-CORT, OLA1, FBXO9, RAN, RPS4X, PALLD,
RAB5IF, RHOBTB3, EEF1A1, ZBTB35, RPL4, KCMF1, PRDX3, FBXO21, EIF1, CYB5A, CDK2AP1, FEN1, LATS2, RPS23, GID8, TMEM263, MAGEA8, SPG21, NBDY, FTH1, POLR1A, RPL7, PXMP2, NDN, C8orf88,
MAP2K1, OSBPL10, AGO1, PKD1L2, MOB3B, AFF4, RBPJ, CIAO2A, COPS2, SERTAD2, PCLO, API5, AKT3, COX6C, MINDY3, MAGED1, TOP1, ATP6V1A, YBX3, EIF2B2, RPL9, GGNBP2, NUP160, SMARCAD1, TAF9,
TMEM167A, SF3A1, ATIC, MTDH, CDC6, HAUS1, SMC4, RTN4, ERH, SRSF9, SSH2, WTAP, SGCE, RPL5, GCFC2, SERBP1, TOP2B, MED9, RASGEF1A, RSL24D1, HERPUD1, SNTB2, BEST1, YBX2, MORF4L2,
FNIP1, ISCU, RPL23, BUB3, SBDS, CBFB, CAPZA1, TMEM106B, ARFGEF1, WRNIP1, DUT, MOCS1, RBM28, CNBP, PLEKHA8, GEMIN4, GPRASP2, FGF23, MRFAP1, RPS8, PYURF, IFNGR1, RHOB, RDH14, MIER1,
CSTF3, GGH, RC3H2, COPS4, BTN3A3, CHAC2, GPBP1, OSTC, RCN1, RPS6, FSTL1, ICE2, MAD2L1, ICAM3, RASSF8, ARHGAP17, LTAP1, RPS20, LYN, TANGO6, RNF11, SELENOT, ZCCHC17, COTL1, CCDC62,
MSMO1, PPP2R5A, SESN1, PPP1R14C, ZNHIT3, LSM5, LSM8, BTF3L4, MXI1, TMX4, DNPEP, ATRX, TYW3, SERF1A, RAD51, CASP7, RHOA, DHFR, TMEM230, TOMM40L, EHBP1, GUCD1, BLOC1S6, PLAGL1, MSRB3,
RNASE7, TUBB6, HENMT1, SAV1, PABPC1, PDE10A, SLC35E3, RPS13, NCBP2AS2, QSER1, SOCS4, KHDC1, LDHA, ARPC5, EI24, SETD7, ARCN1, UBE2J1, HACD3, STMN1, TMEM237, RRAS2, SLC30A9, C1QBP, CHCHD1,
R3HDM2, KTN1, EIF5, HNRNPA1, RNF103-CHMP3, C11orf58, TMA16, EED, PGM1, ABHD5, RPS3A, TTC17, ERCC6L, SPRED2, SLC30A1, RHNO1, MPLKIP, ZFAND5, MTREX, DPH3, CNIH1, WDR27, TARDBP, SLC25A4, ZFR,
MTHFD2, PSMD9, LSM14A, PTPN2, WASHC5, VAMP7, DDX5, COA4, ARHGEF10, AOX1, HOXA11, MAGEA1, NFKBIA, BCL2L11, EIF3L, PPP2CB, NRBP2, GDI2, RRAGA, MED12, CAMTA1, KCTD3, COX7A2L, WNT5A, STK17B,
DDX17, CHORDC1, DDX10, SRSF7, ACADM, WDR19, ARLN, MYOF, BPTF, PHF8, CDC42BPA, AUTS2, GNPDA2, FOXM1, ERCC8, TRIM21, BCAR3, PRPS2, VGLL4, CEBPB, CASC3, GTF3A, PHF21A, FAM120B, MTPN,
AKIRIN2, EIF3J, DCUN1D5, EXOC5, ZNF347, CENPL, FIGN, PRIM2, CENPQ, KIF11, EIF4A2, DCAF6, AP1S2, HINT3, RALGPS1, SOCS6, RPL10A, SRP72, NECTIN3, MATR3, ASAP1, ZDHHC13, COA6, NLRP2B, IREB2,
USP37, RPL17-C18orf32, STX16, CETN2, SSRP1, HILPDA, VSIG10L, NPTN, RAB4A, ECT2, PLAGL2, B2M, SEC23A, CCNG1, EID1, BCOR, SMAP1, CDKN2C, PITHD1, PDE12, ITGAE, ZNF605, TBC1D2B, DCAF12, EDA,
RAB11FIP4, ZNF621, RPL6, PATL1, POLDIP2, ZC3H18, MFAP1, RPL32, PDCD2, BICD1, RNF144A, SMIM13, RERE, MAPK1, KSR1, MASTL, SLC39A11, ABHD10, TTLL10, SLC25A24, NFE2L2, OARD1, WLS, TMSB4X, YWHAQ,
ZNF695, ISCA2, YWHAH, NUDT16L1, GPN1, LDLR, IPO11, YWHAZ, FAM162A, PRSS16, FOXRED1, VMP1, LRBA, CBX3, ZFAND6, INPP4B, C12orf43, EIF4ENIF1, CCDC90B, POFUT2, NCOA3, FAM161B, INTS10, THUMPD2, USP34,
SLC25A3, BCL9, TUB, ZPR1, DZIP1, MEMO1, PPP4R3A, RCHY1, CNN3, MORN1, ZC3H14, RPS27A, RPL11, RUBCN, FBXO5, NADK, MMS22L, CMAS, AGTPBP1, UBE2T, CMPK1, NUP210, CBLL1, SDHAF3, ADIPOR1

Link: https://pubchem.ncbi.nlm.nih.gov/compound/3086599
